Gene set: A549 PANOBINOSTAT 100NM 72H
Species: Homo sapiens
Database: Enrichr library Sciplex Drug Perturbation Signatures 2025
Set type: genes differentially expressed after treatment with a drug or compound
Resource: https://jaspar.elixir.no/

Up-regulated or higher (500):
AAK1, ABHD2, ABI2, ABL2, ABTB2, ABTB3, ACADVL, ACSL4, ACTG1, ACTN4, ACYP2, ADAM17, ADGRG6, AFF1, AFG2A, AGPS, AHNAK2, AKAP12, AKAP13, AKR1B1, AKR1C2, AKT3, ALCAM, AMN1, ANKIB1,
ANKRD12, ANKRD33B, ANXA1, APBB2, APLP2, APP, APPBP2, ARHGAP12, ARHGAP5, ARHGAP9, ARHGEF12, ARID5B, ARIH1, ARL15, ARL8B, ARPC2, ASAP1, ATP1B1, ATP2B1, ATP6AP2, ATP6V0A1, ATXN2, AUTS2, BABAM2, BCL2L1,
BDP1, BICD1, BICDL1, BIRC3, BMERB1, BMP2K, BNIP3L, BOD1L1, BRD4, BSG, BTG1, CA8, CACUL1, CADM2, CALM1, CALU, CAP1, CAVIN1, CBR1, CCDC47, CCDC57, CCDC6, CCDC88A, CCNY, CCSER2,
CD55, CDC42BPA, CDC50A, CDK6, CDYL, CEMIP2, CEP112, CEP290, CEP350, CERS6, CHD4, CHGB, CHST11, CLSTN1, CLTC, CLU, CMIP, CMTM6, CNKSR3, COA1, COBL, CORO1C, COX6A1, CPEB4, CPM,
CREB5, CRIM1, CSNK2A2, CSPP1, CTSB, CTSD, CXCL8, CYP24A1, CYTH1, DAAM1, DCAF10, DCBLD2, DENND4A, DENND5A, DIAPH1, DNAJA1, DNAJC1, DNER, DNM3, DOCK4, DOCK5, DPYD, DPYSL2, DST, DSTYK,
DYNC1H1, EDA, EEF2, EGFR, EGR1, EIF5B, ELOF1, EML6, ENAH, ENOX1, ENSA, EPAS1, EPB41L2, ERBB4, EXOC6B, EXT1, EXTL3, FAM13B, FAT1, FBXL20, FBXL7, FBXO21, FBXO33, FERMT2, FGD6,
FMNL2, FNDC3B, FOS, FOXO1, FRMD5, FRMD8, FRYL, FTO, G3BP1, GALNT18, GAREM1, GCC2, GDA, GDE1, GHITM, GLS2, GMCL1, GNPTAB, GOLGA4, GOLGB1, GPRC5A, GRB2, GRN, GSK3B, GSPT1,
GSR, GSTP1, GULP1, H2AZ2, HERC2, HERC4, HIF1A, HIVEP3, HLTF, HM13, HOMER2, HSP90B1, HSPA5, HSPH1, IDH1, IGF1R, IL18, IL6ST, IQCN, IRAK2, ITGAV, ITGB1, ITM2B, ITM2C, ITPR2,
ITPRID2, ITSN2, JAK1, JARID2, KCNH7, KCNQ3, KCTD20, KDM5B, KHDRBS1, KIDINS220, KIF5C, KLHDC10, KLHL29, KMT2C, KRT19, KTN1, LAMC1, LAMP2, LARP4, LCOR, LEKR1, LIMA1, LIPH, LMAN1, LRBA,
LRRC58, LUZP1, MACF1, MACROD2, MAML3, MAP1B, MAP2K1, MAP2K3, MAP3K14, MAPK8IP3, MAPT, MARCHF3, MARK3, MAVS, MBNL1, MBOAT2, MDM2, MED12L, MED14, METAP2, METTL15, MIDEAS, MINDY2, MKLN1, MKNK2,
MLEC, MLF1, MLLT3, MMAB, MTDH, MYCBP2, MYO1B, MYO1E, MYO9A, NBEA, NCAM1, NCEH1, NCOA3, NCOA7, NEBL, NECTIN3, NFE2L2, NHS, NKD1, NMT2, NR3C1, NR6A1, NSMCE2, NTN4, NXN,
OGA, OLA1, OS9, OSBPL8, OSMR, OTUD7A, PABPC1, PALLD, PARD3B, PAWR, PBX1, PCLO, PCM1, PCNX2, PCSK1N, PCYOX1, PDCD6IP, PEAK1, PEG10, PERP, PGM2L1, PGRMC2, PHF3, PHLDB2, PIAS1,
PICALM, PIGM, PIK3CA, PKM, PLD3, PLEKHA5, PLIN3, PLOD2, POU2F2, PPFIA1, PPM1E, PPM1G, PPP1R12A, PPP1R15B, PPP1R21, PPP2R2A, PRAG1, PRDX1, PRKCSH, PRKD2, PRSS23, PSD3, PSMD1, PSME4, PTBP3,
PTEN, PTGR1, PTP4A2, PTTG1IP, RAB11FIP1, RAB31, RABEP1, RABGAP1L, RACK1, RAD51B, RALGAPA1, RALGAPA2, RASA2, RB1CC1, RBM15, RBM20, RBMS2, RDX, RERE, RNASE1, RND3, RNF24, ROBO1, ROCK2, RORA,
RPL10A, RPL18, RPL19, RPL34, RPL4, RPLP0, RPLP2, RPS23, RPS3, RPS5, RPS6, RPS6KC1, RSPH3, RSU1, RTN3, RTN4, S100A6, SAMD4A, SAMD4B, SARAF, SBF2, SBNO1, SCARB2, SDK1, SEL1L,
SELENOI, SEMA3C, SENP5, SEPTIN10, SERPINE1, SERPINE2, SEZ6L2, SFMBT2, SFRP1, SFTPA2, SGMS1, SGPP1, SHOC2, SLC17A5, SLC25A37, SLC2A13, SLC2A3, SLC35D4, SLC38A2, SLC8A1, SLCO2B1, SLFN5, SLMAP, SLTM, SMAD2,
SMAD3, SMC6, SMG1, SMURF2, SMYD3, SORBS1, SOX4, SOX6, SPAG9, SPATA17, SPIDR, SPRED2, SPTBN1, SPTLC2, SQSTM1, SRFBP1, SRGAP1, SRPK2, SSBP2, SSH1, ST6GALNAC3, STAT3, STAU1, STC1, STK17A,
STK24, STOX2, SYNE2, SYNJ2, SYNJ2BP, SYT1, SYTL2, TANC1, TANC2, TANK, TAOK3, TASP1, TAX1BP1, TBC1D16, TEAD1, TES, TESC, TFPI2, TGFBI, TGFBR2, TGIF1, TGM2, TGOLN2, TIMP2, TJP1,
TMBIM6, TMEM123, TMEM245, TMEM33, TMTC2, TMTC3, TNFRSF10B, TNFRSF21, TNFSF15, TNIK, TNKS, TOR1AIP2, TPR, TRAPPC9, TRIO, TTC3, TXNIP, TXNRD1, TYW1B, UACA, UBASH3B, UBE2B, UBE2E2, UBE2H, UBR4,
UGGT2, UNC13A, UNC5D, USP25, USP34, USP53, USP9X, UTP14A, VCL, VEZT, VGF, VGLL3, VMP1, VWA8, WDPCP, WSB1, WWC1, WWC3, YWHAB, ZFP36L1, ZKSCAN1, ZMYND8, ZNF367, ZNF800, ZSWIM6

Down-regulated or lower (500):
ABCC1, ABCC2, ABCC3, ABCC4, ACACA, ADCY8, ADGRA3, AGR2, AKR1B10, AKR1C1, AKR1C3, ALDH1A1, ALDH2, ALDH3A1, ALDH3B1, ANKFY1, ANXA2, ANXA4, AOPEP, ARHGAP11B, ARHGAP18, ARHGAP24, ARID1A, ARID1B, ARID2,
ARMH3, ARSD, ASH1L, ASPH, ASPM, ATAD2, ATE1, ATP2A2, AVEN, AVL9, AXL, BAIAP2L1, BASP1, BAZ1A, BAZ1B, BAZ2B, BCAS1, BCAS3, BICC1, BICRAL, BLTP3B, BMPR1A, BMPR1B, BPTF, BRCA1,
BRIP1, C5, CA12, CACNA1D, CACNA2D1, CAMK2D, CAPN2, CBFB, CCAR1, CCDC91, CCND3, CD44, CD99L2, CDC27, CDKAL1, CEACAM6, CELSR1, CENPF, CENPP, CFH, CHD3, CHD9, CLDN2, CLIP1, CLPTM1,
CNTLN, CNTN1, CNTNAP3, CNTNAP3B, COL5A2, COMT, COP1, COX8A, CP, CPLX2, CSGALNACT1, CTCF, CUEDC1, CUX1, CYB5B, CYRIB, DAPK1, DBF4B, DCAKD, DCDC2, DCP1A, DENND1A, DENND5B, DGKD, DHDDS,
DHRS3, DHX15, DIAPH2, DIAPH3, DNA2, DNAAF9, DNM1, DNM2, DNMT3A, DOCK10, DSTN, DUSP16, ECHDC2, EFNA5, EGLN1, EHBP1, EIF4B, ELF3, ELMO1, EML4, ENO1, ENOSF1, EPB41, EPB41L1, EPS8,
ERBB3, ERC2, ESYT2, ETV6, EVA1C, EXOC6, FADS2, FAM107B, FANCA, FANCI, FASN, FBXO17, FBXW11, FCGBP, FGA, FGB, FGG, FILIP1, FLNA, FLNB, FN1, FNBP4, FOSL1, FOXK2, FRMD3,
FTL, GALNT15, GAPDH, GBE1, GCLC, GCLM, GCNT2, GCNT3, GEN1, GLI2, GLIS3, GMDS, GNAQ, GNE, GNPDA1, GOSR1, GPATCH8, GPC6, GPCPD1, GPD2, GPR135, GPX2, GRAMD1A, GRAMD1B, GRIN2D,
GSE1, GTF2I, GTF2IRD1, HECTD1, HELLS, HGD, HMGCS1, HNF1A, HNF4G, HNRNPH1, HNRNPL, HNRNPUL1, HP1BP3, IARS1, IBTK, ICE2, IGF2BP1, IGF2BP3, IGFBP4, IGSF1, IGSF11, IMMP2L, INO80, INTS7, IQCB1,
IQGAP2, ITFG2, ITGB5, JMJD1C, JUP, KANK1, KANSL1, KAT6B, KCNT2, KDELR1, KDM3B, KIF13A, KIF13B, KIF14, KIF18B, KIF21A, KIFC3, KMT5B, KRT18, KRT7, KRT8, KRT81, KYNU, LAMB1, LARP1,
LASP1, LCLAT1, LDHA, LDLR, LDLRAD4, LGALS12, LGR4, LHFPL2, LITAF, LLGL2, LMNA, LOC112694756, LONP2, LPAR1, LPGAT1, LRMDA, LRP10, LRP5, LRP8, LRRK1, LRRK2, LTBR, LUC7L, MAP3K20, MAP7,
MAPKAP1, MCM4, MCPH1, MCU, MED13L, MEGF9, MELK, METTL16, MGST1, MIS18BP1, MISP, MKI67, MLPH, MORF4L1, MPRIP, MSI2, MTA3, MTHFD1L, MTUS1, MUC5AC, MUC5B, MUSK, MYADM, MYLK, MYO10,
MYO18A, MYO5C, MYOF, MZT2B, NAA25, NAMPT, NAP1L1, NCAPD2, NCAPG2, NCOA2, NCOA6, NCOR1, NEB, NF1, NFAT5, NFIA, NFIB, NFX1, NIPSNAP2, NOSTRIN, NQO1, NRCAM, NRP1, NSD1, NSD2,
NT5C2, NUCKS1, NUP160, OPA3, OPHN1, OSBPL10, PACS1, PAFAH1B1, PAPPA, PARN, PATJ, PCDH9, PCDHB16, PCED1B, PCSK6, PDCD4, PDE10A, PDE3A, PDE4B, PDE4D, PDE7B, PDE8A, PDLIM5, PER2, PFN1,
PHACTR4, PHC3, PHF20, PHGDH, PHLPP1, PHLPP2, PLA2G4A, PLCH1, PLD5, PLEKHA6, PLEKHH2, PLS3, PMEPA1, POC1B, POFUT3, POGZ, POLA1, POLE, POLK, PON2, PPP1R9A, PPP6R2, PRC1, PRKCA, PRKDC,
PROCR, PRPF8, PRR11, PTMS, PTP4A1, PTPN12, PTPRA, PTPRM, PUS7, RAB10, RAB11FIP3, RARRES1, RBFOX3, RBL1, RBM3, RBM39, RBM47, RBM6, RBPMS, RGS20, RHPN2, RIN2, RNASE12, RNF19A, RNF213,
RPH3AL, RPRD2, RPS19, RPTOR, RSF1, RSRC1, RUSC2, S100A4, SCD, SDC1, SENP6, SEPTIN9, SETBP1, SETD2, SGCD, SH2D4A, SH3D19, SH3PXD2A, SHANK2, SHLD1, SIK3, SIPA1L3, SLC12A2, SLC16A4, SLC22A3,
SLC35F3, SLC3A2, SLC45A4, SLC7A11, SLC7A5, SMAD6, SMARCC1, SMC1A, SMC4, SMC5, SMIM44, SMOC1, SMURF1, SPATS2, SPECC1, SPINT2, SREBF1, SREBF2, SRSF4, ST3GAL2, ST6GAL2, STAG2, STAU2, STIL, SUCLG2,
SUPT6H, SUZ12, SVIL, TACC1, TACC2, TALDO1, TANGO6, TAOK1, TAPBP, TBC1D5, TBC1D8, TBL1X, TBX18, TCF12, TCF25, TENT2, TET3, TFPI, THRB, THSD4, THSD7A, TKT, TM4SF1, TM4SF20, TM4SF4,
TM9SF3, TMEM117, TMEM156, TMEM65, TMEM87A, TMSB10, TNFRSF1A, TNRC18, TNS3, TOP2A, TOPBP1, TP53, TP63, TPCN1, TPI1, TPM4, TPX2, TRERF1, TSEN2, TSPAN4, TUBA1B, TUBB, UBAP1, UBE2K, UBE2R2,
UBL4A, UBTF, UGDH, UIMC1, UNC13B, UNK, USP3, VPS35L, VPS54, VPS72, WWP2, WWTR1, XPO1, XRCC5, YAP1, YWHAE, YWHAQ, ZBTB20, ZBTB38, ZFR, ZFX, ZMYM4, ZNF609, ZNF618, ZRANB3
